Organism: Rattus norvegicus
Source: Enrichr library DrugMatrix
Set type: genes differentially expressed in rat or human cells and tissues after a compound
Resource: https://ntp.niehs.nih.gov/drugmatrix/

Up-regulated or higher (254):
Fads1, Trim28, Tprg1l, Sptlc1, Kansl1l, Mrps33, Apeh, Npc2, Papss1, Kifc1, Slc22a1, Nedd8, Snx3, Cops9, Bmal1, Immt, Rnpep, Sf3b2, Parl, Kgd4, Pop7, Macroh2a1, Acaa2, Atp1b1, Ces1c,
Slc31a2, Dnajc15, Ankrd13c, Nudt16l1, Mrps25, Wbp2, Hao2, RGD1565157, Rtl8a, Grpel1, Baz1b, Mat2b, Psma6, Cul3, Ndufa10l1, Gsta2, Etnk1, Entpd4, Acsl3, Ubl4a, Alas2, Ccdc47, Adprs, Atp5mc3, C5h1orf210,
Atp6v0b, Rab29, Agxt2, Acyp1, Ppa1, Tmlhe, Gle1, Fcf1, Prodh2, Gadd45gip1, C18h18orf32, Cd1d1, Me1, Rexo2, Zfp746, Ddi2, Wdr12, Nfe2l2, Pnrc1, Mtarc2, Ppp1r1a, Dis3l, Tubb4b, Itpa, Acsl4,
Unc50, Ndufs7, Srsf5, Fuom, Osbpl9, Cdk1, Tmem176a, Clns1a, Slc17a5, Acad8, Fos, Bri3, Fam120a, Flna, Skap2, Rnh1, Use1, Tmem50a, Maf, Vps29, Rnf5, Tyrobp, Ankrd10, Ndufb8, Ammecr1l,
Rfwd3, Mrps12, Espn, Tmed10, Cops4, Tspan3, Sar1b, Acta2, Rab11a, Atp5pb, Dpp7, Eif2s3, Mrpl28, Bkgd, Hikeshi, Dpys, Itm2c, Cyb5b, Sec22b, Spcs3, H1f0, Nae1, Yrdc, Rheb, Fam98a,
Mrpl9, Dnpep, Tmt1a, Ppp1cc, Thap3, Pyroxd2, Sccpdh, Isyna1, Psma1, Sae1, Acsm2, Pex5, Tns1, Canx, Uso1, Trir, Tjp1, Phb2, Actl6a, Dao, Inmt, Gucy1b2, Dhrs11, Tarbp2, Atp6ap2,
Eif5, Klc4, Thada, St3gal6, Atp6v1c1, Atp6v1h, Ndufa5, Dram2, Marchf6, Acadm, Hddc2, Kansl2, Sdhb, Ctsf, Vps25, Pitpnb, Sox18, Pip4p1, Laptm4b, Mrpl17, RGD1564906, Timm13, Coq7, Micos10, Pnp,
Psmd5, Prps1, Ovca2, Manba, Hoga1, Gnptg, Ankmy2, Tspan12, Pbld1, Pmvk, Sft2d1, Nsmaf, Cln6, Isca2, Tcp1, Cox14, Mrpl15, Exosc4, Txnip, Pole4, Slc7a12, Psme1, Cmpk1, Sub1, Lias,
Golga7, Wfdc2, Pttg1ip, Pgam1, Purb, Babam2, Emc10, Rhog, Tmem223, Acaa1b, Kat2b, Slc22a12, Abcb6, Serp1, Septin4, Xylb, Mrpl16, Acadvl, Ddc, Ndufb11, Hbs1l, S100a16, Farsb, Rraga, Lamtor1,
Cisd1, Gripap1, Tmed7, Vps36, Psmb7, Mrps7, Uqcrc2, Ints14, Polr2g, Rarres2, Ldhal1, Swi5, Pfdn1, Pnrc2, Lage3, Rhoc, Sc5d, Anxa1, Hprt1, Lrpap1, Gstp1, Usp5, Clpx, Ipo7, Ldha,
Gprc5c, Tmem256, Hspa8, Csde1

Down-regulated or lower (346):
Aadat, Acadl, Acads, Acat1, Acox1, Acss2, Acy1, Adi1, Adsl, Auh, Agtrap, Akr1a1, Aldh6a1, Amfr, Apcs, Apoo, Arf4, Arl8b, Arpc1a, Aspa, Atp2b1, Atp5f1a, Atp5f1c, Atp5mc1, Atp5mc2,
Atp5mf, Atp5po, Atp6v1f, Bach1, Bcap31, Bckdhb, Brk1, Btf3, C10h5orf15, C7h8orf82, Ca2, Calm2, Calml4, Camk2n1, Cbs, Ccni, Ccz1, Cd74, Cdh1, Cdipt, Cfl1, Chchd3, Chd1l, Chpt1, Clta,
Cltc, Col4a5, Col6a3, Comt, Cops2, Cox5a, Cox7b, Cpq, Cpt1a, Cr1l, Crat, Crtap, Cryab, Cryz, Cstb, Ctsl, Cxcl12, Cxxc5, Cyp2e1, Dars1, Dcxr, Decr1, Defb1, Dgkg, Dpp4,
Dstn, Eci3, Eef1b2, Eef1g, Ehd1, Ehhadh, Eif3h, Eif4a1, Eif5b-ps1, Emc3, Enpep, Ephx1, Ephx2, Esd, Etfb, Eva1b, Ewsr1, Ezr, Fah, Fahd2a, Fam20c, Fbln5, Fbp1, Fh, Fibp,
Fmo1, Fmo3, Fth1, Fuca1, G6pc1, Gabarap, Galm, Galnt11, Gatad1, Gatm, Gchfr, Gclc, Gclm, Gdi2, Ggh, Glb1, Glul, Gpx3, Grhpr, Gspt1, Gsta3, Gtf2h5, Guk1, Hadh, Hadhb,
Hexa, Hibadh, Hmga2, Hmgb1, Hmgn1, Hnrnpk, Hsbp1, Hsd11b2, Hsd17b10, Hspa5, Id2, Igfbp5, Ip6k1, Ipmk, Irak1, Irf2bpl, Itgb1, Kank1, Kcna2, Kdelr1, Kdelr2, Khk, Kiaa1191, Klk1b3, Kmo,
Krt7, L3hypdh, Lactb2, Lamp1, Lamp2, Lamtor2, Lamtor3, Ldhb, LOC120102456, LOC690109, Lrp2, Lsm14a, Ltap1, Lyplal1, Lyz2, Lzts2, Mag, Manf, Mdh2, Mif, Mpp1, Mrpl18, Mrpl27, Mrpl30, Mrpl41,
Mrps35, Msrb1, Mxd4, Myh9, Nat8f3, Ncbp1, Ndfip1, Ndrg1, Ndufa3, Ndufb10, Ndufb5, Ndufb7, Ndufs2, Ndufv2, Ninj1, Nipsnap1, Nisch, Nit1, Nit2, Nlgn2, Nme2, Nnt, Nomo1, Nop53, Nptn,
Nptxr, Nrep, Nudt4, Odc1, Os9, Osgin1, Pabir1, Pacc1, Pacsin2, Pah, Palm2akap2, Park7, Pcbp1, Pcca, Pck1, Pcyt1a, Pdcd6, Pdcd6ip, Pecr, Perp, Pgcka1, Pgk1, Plac8, Plpbp, Pon2,
Popdc2, Ppfibp1, Ppm1a, Ppp1ca, Ppp2cb, Prelid1, Prph, Prxl2b, Psat1, Psma5, Psmd4, Psph, Ptcd3, PTHR1, Pts, Pxmp2, Rab5if, Rab6a, Rad23b, Ran, Rbbp7, Rbis, Rbm39, Rbp1, Ren,
Retsat, Rfk, RGD1561181, Rida, Rnasek, Rnaset2, Rnf130, Rpl10, Rpl10a, Rpl29, Rpl32, Rpl39, Rpl6, Rps10, Rps11, Rps15, Rps17, Rps19, Rps20, Rps3a, Rps6, Rps8, Rpsa, Rreb1, RT1-Da,
Rtcb, Scnm1, Scrn2, Sdcbp, Sdf4, Sdhd, Selenoh, Selenop, Sephs2, Septin9, Sert1, Sesn1, Shb, Slc19a1, Slc22a18, Slc22a2, Slc25a10, Slc25a3, Slc25a30, Slc3a1, Slc7a7, Slc7a9, Smad5, Snrpb, Snrpel1,
Snw1, Sod1, Sostdc1, Sparc, Spp1, Spp2, Stard7, Stmn1, Sypl1, Tacr1, Tagln2, Tff3, Tgm2, Tgoln2, Timm8a1, Tln1, Tm9sf2, Tmbim6, Tmem150a, Tmem183a, Tmem218, Tmem248, Tomm20, Tpcn1, Tprkb,
Tpt1, Trak1, Tsc22d1, Tsc22d4, Ugdh, Ugp2, UGT1A6, Umod, Upb1, Uqcrh, Vdac3, Vegfa, Vkorc1, Vmp1, Vrk3, Wdr1, Wsb2, Ybx1, Ywhah, Zc3h15-ps3, Zfp36l1

Gene list: Sulindac-23 mg/kg in Corn Oil-Rat-Kidney-3d
